BRD-A76490030_2-[(chloroacetyl)(3,4-dimethylphenyl)amino]-N-cyclohexyl-2-pyridin-3-ylacetamide_HT29_6.0_h_10.0_um
Homo sapiens, Harmonizome dataset LINCS L1000 CMAP Signatures of Differentially Expressed Genes for Small Molecules

Set type: small molecule perturbation
Association: gene-small molecule associations by differential expression of gene following small molecule perturbation
Measurement: gene expression by L1000 assay

Increased expression (133):
SFN, NEAT1, ADM, DSP, LDLR, S100A2, MAP1LC3B, DUSP5, LYPD3, JUND, SIK1, UGDH, KLF6, ATF3, PLPP3, CA4, DEPP1, MUC5B, HMGCS1, PDE8B, PHLDA2, UPP1, ANKRD11, CD163, DDIT3,
HSPH1, HBEGF, PER1, SOX9, NPC1, THBD, AVPI1, HERPUD1, FOSL1, KRT6B, HSPA6, CD55, PLAU, BAG3, SCD, FTH1, FBN2, NFKBIA, PPP1R15A, INSIG1, KRT6A, ABCG2, JUN, WARS1, MAST4,
RELB, MCL1, SELE, VEGFA, HSP90AB1, KRT5, STX1A, IER5, CCN5, TUBB2A, PCOLCE2, NTRK2, RBP4, PLAUR, PCK1, S100P, HSPA1A, KLK10, PTX3, CXCL3, HSP90AA1, 1060P11.3, SPAG9, DDIT4, LAMC2,
JUNB, MT1F, RRBP1, FOXO3, SMAD3, KLF5, KCNK1, CXCL2, ISG20, PLIN2, BMP2, JMJD6, HLA-DQA1, MFAP5, DUSP1, CXCL8, KLF4, NDRG1, KDM6B, COL6A1, BTG1, ACKR3, HMOX1, KDM3A, SERPINB2,
FOSB, DNAJB9, SERPING1, CDKN1A, SQSTM1, ZFP36, SOD2, CTSL, SULF1, TACC2, SLC7A11, GADD45A, ARHGEF2, FN1, BTG3, SAT1, MINK1, EGR1, CHI3L1, MT1M, DNAJB1, NR4A1, MT1G, PAPSS2, XBP1,
TNFAIP3, HSPA5, AKR1C1, MT1X, CCNL1, KRT14, PMAIP1, MAFF

Decreased expression (52):
- ADO (2-aminoethanethiol dioxygenase)
- AP5M1 (adaptor related protein complex 5 subunit mu 1)
- ARHGDIB (Rho GDP dissociation inhibitor beta)
- ARL6IP5 (ARF like GTPase 6 interacting protein 5)
- AURKA (aurora kinase A)
- B3GNT1
- CCNA2 (cyclin A2)
- CCNF (cyclin F)
- CENPA (centromere protein A)
- CTSH (cathepsin H)
- DNAAF2 (dynein axonemal assembly factor 2)
- DUSP14 (dual specificity phosphatase 14)
- DUSP6 (dual specificity phosphatase 6)
- EED (embryonic ectoderm development)
- ERBB2 (erb-b2 receptor tyrosine kinase 2)
- FABP7 (fatty acid binding protein 7)
- GATA2 (GATA binding protein 2)
- H2BC5 (H2B clustered histone 5)
- HOXA10 (homeobox A10)
- IMP3 (IMP U3 small nucleolar ribonucleoprotein 3)
- JADE2 (jade family PHD finger 2)
- KIF20A (kinesin family member 20A)
- MGAT2 (alpha-1,6-mannosyl-glycoprotein 2-beta-N-acetylglucosaminyltransferase)
- MGP (matrix Gla protein)
- MRPL17 (mitochondrial ribosomal protein L17)
- MSH6 (mutS homolog 6)
- MYC (MYC proto-oncogene, bHLH transcription factor)
- NIP7 (nucleolar pre-rRNA processing protein NIP7)
- NOP16 (NOP16 nucleolar protein)
- NRIP1 (nuclear receptor interacting protein 1)
- OXLD1 (oxidoreductase like domain containing 1)
- PEG10 (paternally expressed 10)
- PIK3C2B (phosphatidylinositol-4-phosphate 3-kinase catalytic subunit type 2 beta)
- PIP4K2B (phosphatidylinositol-5-phosphate 4-kinase type 2 beta)
- PLK1 (polo like kinase 1)
- PPIH (peptidylprolyl isomerase H)
- RGS2 (regulator of G protein signaling 2)
- RPIA (ribose 5-phosphate isomerase A)
- RRS1 (regulator of ribosome synthesis 1)
- SORL1 (sortilin related receptor 1)
- SUV39H1 (SUV39H1 histone lysine methyltransferase)
- TFPI2 (tissue factor pathway inhibitor 2)
- TGFBR2 (transforming growth factor beta receptor 2)
- TIMM9 (translocase of inner mitochondrial membrane 9)
- TLE1 (TLE family member 1, transcriptional corepressor)
- TRIAP1 (TP53 regulated inhibitor of apoptosis 1)
- TRIM14 (tripartite motif containing 14)
- TSPAN12 (tetraspanin 12)
- TSPAN6 (tetraspanin 6)
- UNC119B (unc-119 lipid binding chaperone B)
- UQCR10 (ubiquinol-cytochrome c reductase, complex III subunit X)
- ZBTB18 (zinc finger and BTB domain containing 18)
